Organism: Homo sapiens
Source: Harmonizome dataset Carcinogenome Chemical Perturbation Carcinogenicity Signatures
Set type: small molecule perturbation
Association: gene-small molecule perturbation associations by differential expression of gene following small molecule perturbation
Measurement: gene expression by L1000 assay

Increased expression (31):
NUDT9 HERC6 ATP11B HYOU1 HSPA1A WDR7 CHMP6 EPHB2 DYNLT3 DENND2D TATDN2 CCL2 NOL3 PEX11A ETS1 MAPKAPK5 SH3D19 LPAR2 PLS1 CTSL HLA-DRA HMOX1 ELAC2 SOCS2 ADRB2
KCNK1 GPER1 CASP2 LAMB3 DNMT1 RPS6KA1

Decreased expression (25):
- LDHD (lactate dehydrogenase D)
- ZNF586 (zinc finger protein 586)
- PCNA (proliferating cell nuclear antigen)
- OXA1L (OXA1L mitochondrial inner membrane insertase)
- DNAJA3 (DnaJ heat shock protein family (Hsp40) member A3)
- GNAS (GNAS complex locus)
- MAP4K4 (mitogen-activated protein kinase kinase kinase kinase 4)
- PEG10 (paternally expressed 10)
- CCNB2 (cyclin B2)
- TSEN2 (tRNA splicing endonuclease subunit 2)
- UGDH (UDP-glucose 6-dehydrogenase)
- CDC20 (cell division cycle 20)
- RNF167 (ring finger protein 167)
- HERPUD1 (homocysteine inducible ER protein with ubiquitin like domain 1)
- CCNB1 (cyclin B1)
- PDHX (pyruvate dehydrogenase complex component X)
- KDM3A (lysine demethylase 3A)
- MAPK13 (mitogen-activated protein kinase 13)
- TCTN1 (tectonic family member 1)
- LOC124907782 (dual specificity protein phosphatase 22)
- IARS2 (isoleucyl-tRNA synthetase 2, mitochondrial)
- RAI14 (retinoic acid induced 14)
- ATP6V0B (ATPase H+ transporting V0 subunit b)
- NRIP1 (nuclear receptor interacting protein 1)
- CD320 (CD320 molecule)

Gene set: CRCGN010_HEPG2_24H:P17
(s)-cyano(3-phenoxyphenyl)methyl (1r,3r)-3-(2,2-dibromovinyl)-2,2-dimethylcyclopropanecarboxylate 1.26 um perturbation at 24 h in HEPG2 (Carcinogenome)
